# ALOX15

Organism: Homo sapiens
Source: Harmonizome dataset LINCS L1000 CMAP CRISPR Knockout Consensus Signatures
Set type: gene perturbation
Association: gene-gene associations by differential expression of gene A following perturbation of gene B
Measurement: gene expression by L1000 assay

arachidonate 15-lipoxygenase.  (NCBI Entrez Gene Database, 246)

Increased expression (250):
EIF1AY, KDM5D, S100A2, FIS1, KRT17, SFN, HSPB1, KRT6A, NFKBIE, IFITM1, XPO7, CXCL8, GPX1, WFDC2, NFATC3, MMP12, EPHB2, SRGN, IFI27, BTG3, SPRR1B, LBH, TRIM29, KRT16, SLPI,
MECOM, LY6D, CLCA4, S100A7, LTA4H, KRT13, RPS4Y1, FKBP11, KRT5, MMP7, A2M, SIK1, C1S, CETN2, TCIM, AKR1B10, ALOX5AP, TGM2, SMCO4, CHI3L1, SPINK5, PLCB1, APOC2, PKP1, VSIG4,
EMP1, RBX1, TMEM45A, PI3, C3, ASS1, COL1A2, STEAP1, C1QA, FOSL2, TMEM14B, RAB38, CCL4, ENO2, JUNB, KRT6B, COXFA4L2, TACSTD2, CD163, FOCAD, SELENOP, ZDHHC6, DNAJB9, PLAUR, IFITM2,
ACACA, OLFML2B, GCA, DMAC2L, GZMH, IFI16, TP53I3, PEX2, COG5, ANOS1, FGFBP1, TMEM168, SCEL, TGFBI, LOX, CP, PLA2G2A, TCEAL9, ENPP4, CHEK2, PSMD10, TNFSF10, LPAR6, IL1RN, SLC2A1,
KCNJ2, CHCHD7, CCN2, DUSP2, PON2, ACP6, SERPINB3, CA9, CCL20, NEDD9, IRF6, PLAU, FCGR3B, CEACAM7, GZMA, NR4A1, ANKRD28, MKNK1, CADM1, CD14, SPRR1A, CD74, GBP2, AKR1C3, MXRA5,
C1orf54, GRIA2, GALNT3, ATP11B, UBE2E3, PMEPA1, GJA1, HSPA6, LYPD1, GIMAP4, COL5A1, LST1, IKBKE, CXCL10, MET, TRAPPC3, RCBTB2, KRT1, HLA-DRB1, DDX3Y, CFB, PYCARD, RARRES1, APOL1, ST7,
CCNE2, SSR4, SND1, LSP1, CLDND1, PRR5, MSMO1, ORMDL2, ADK, FBLN1, COL4A5, LMO3, ENTPD1, COX7A2L, LYPD3, HILPDA, TMEM140, DAD1, SKP1, SFTPA2, PGF, FANCL, EMC2, LAIR1, RBKS,
CLEC2B, MXI1, ORC5, SSPN, ATF3, SFTPB, SERPINB9, DAAM2, IDO1, BHLHE41, PLTP, IFITM3, FERMT1, FMOD, RLN1, POSTN, LCN2, C1R, NPC2, MAGT1, KRT14, MFAP2, GLS, LYN, TXNDC9,
FXYD3, TMEM59, ARL3, OAS1, CASP1, RHCG, STK38L, IL2RB, PFN2, ITGA10, CNOT4, GSTA4, SUSD4, GRB7, SULT1C2, NCF2, TMPRSS11D, CFH, S100A9, CRLF1, MMP13, YBX3, LAPTM5, COL8A2, GCLC,
SKIC8, COMMD10, TMEM106C, TPBG, MAP2K6, CSF1, EIF2AK2, PGGHG, NKG7, AIM2, C1QTNF3, SPINT2, USP18, GPSM2, HLA-DQA1, CDKN2C, MRPL19, GPR87, HCK, LANCL1, IVNS1ABP, COPS7A, TAPBPL, ZNF226, BTN3A1

Decreased expression (249):
SMC1A, HS2ST1, SCGB2A2, CA2, DNAJA3, MAP7, PROM1, AZGP1, C7, APOD, SCGB2A1, TFF1, NPY1R, MFAP3L, TIMP1, ADI1, ADO, PLAAT3, PAPSS2, SRPX, HOXC6, EEF1A2, RTN2, CLC, NR2F1,
PRKAR2B, NBPF10, SCGB1D2, OAT, DEFA4, LSM5, SERPINE2, S100P, ARHGAP29, MAGEA3, DCLK1, AKAP12, GLDC, ELANE, TFPI2, EIF5A, LTF, CCL19, SLC3A1, HOMER3, ANK2, RAD23B, CFD, GATA6, DHRS2,
ATP2A3, SEPHS2, MAGEA12, HIP1, SNCA, ZNF512B, IGFBP2, PDGFRA, PBLD, COTL1, MARCKSL1, PDZK1, ZNF281, TMEM158, ABCA8, ZBTB16, NID1, HSD17B2, VPS28, ABCF3, NFIB, MPO, QPRT, MTCL1, AOX1,
MGLL, MYH10, SLC18A1, CDV3, RAP1GAP2, MAOB, PPM1H, DEPTOR, ANKRD11, DDX3X, GAL, PIP, CRISP3, DDAH1, MATN2, PLIN2, RAB8A, CAMP, HNRNPL, CD44, DGKZ, SFRP1, TSPAN8, TGFBR3, RAPGEF5,
CHST2, HOXB2, CTSG, PDPK1, DIPK1A, ATP7B, PLK2, NADK, TPD52, SLC20A1, AGT, SLC38A1, REEP1, NPTX1, IL6ST, PCDH9, ITPRID2, TOX3, SGK1, PRG2, NID2, QPCT, BANP, ADCY9, KIF5B,
NEFH, HOXB6, CBFA2T3, IL7R, C1orf115, NUDT9, RRAGC, HEPH, TYMS, SLCO4A1, FKBP5, ZFPM2, CHP1, ANPEP, KANK1, PIK3R1, WASF1, LAMB1, PKP2, PRSS8, HAUS3, EGR1, DDX21, TFRC, GNAL,
CHST7, OSBPL1A, STK10, PUDP, PSD3, BRD4, TOB1, HIRA, GUCY2C, TRIB2, PMP22, PDXDC1, EIF2S3, GREB1, HHEX, PDP1, TARP, ADRA2A, COLEC11, TFF2, IGLL1, CEACAM8, TFF3, DUSP4, APOA1,
UGT2B28, SIKE1, USP22, DAXX, PLEKHF2, SCUBE2, HSPA9, SNX10, ADAT1, LMNB1, SYCP2, G0S2, TBC1D9, RET, ASPA, GNS, KCNE4, IPO13, CGA, ZNF91, IRAK1, CCL21, PTGER3, WASL, CFP,
PTK2B, NOLC1, SLITRK5, RNASE2, ALDOB, CITED2, MAP1LC3B, PEG3, RBMS1, CD36, DNMT3B, PLCXD1, DLK1, CDK9, CTSD, PSMA7, EIF4G1, WWTR1, TUFM, DLX2, PNMA1, GUSB, METRN, MAGEB2, APOB,
PDGFA, GAS1, YTHDF1, PHYH, NFE2L1, EMP3, CTPS1, DNMT1, UBA1, SULT1A1, CTNNBL1, IARS2, FBP1, PHACTR2, BRD2, ECHDC3, SHMT1, SPRY2, YWHAB, PRAME, ENC1, MSMB, CDC25A, HNRNPA2B1

Link: https://ncbi.nlm.nih.gov/gene/246
